Gene set: CPC006 HT29 24H-BRD-K12184916-0.63
Species: Homo sapiens
Database: Enrichr library LINCS L1000 Chem Pert
Set type: genes differentially expressed after treatment with a drug or compound
Resource: https://clue.io/

Up-regulated or higher (99):
- ABR (ABR activator of RhoGEF and GTPase)
- ACTG1 (actin gamma 1)
- ADM (adrenomedullin)
- AKR1C1 (aldo-keto reductase family 1 member C1)
- ALG12 (ALG12 alpha-1,6-mannosyltransferase)
- ANGPT2 (angiopoietin 2)
- AQP5 (aquaporin 5)
- ASCL1 (achaete-scute family bHLH transcription factor 1)
- ATF4 (activating transcription factor 4)
- BAX (BCL2 associated X, apoptosis regulator)
- BET1 (Bet1 golgi vesicular membrane trafficking protein)
- BEX4 (brain expressed X-linked 4)
- BRCA2 (BRCA2 DNA repair associated)
- CACNA1G (calcium voltage-gated channel subunit alpha1 G)
- CACNB2 (calcium voltage-gated channel auxiliary subunit beta 2)
- CAPN10 (calpain 10)
- CAPN9 (calpain 9)
- CASP10 (caspase 10)
- CASP6 (caspase 6)
- CAV1 (caveolin 1)
- CD33 (CD33 molecule)
- CD47 (CD47 molecule)
- CDK1 (cyclin dependent kinase 1)
- CDK8 (cyclin dependent kinase 8)
- CEP43 (centrosomal protein 43)
- CEP76 (centrosomal protein 76)
- CHD5 (chromodomain helicase DNA binding protein 5)
- CHMP2A (charged multivesicular body protein 2A)
- CHRNG (cholinergic receptor nicotinic gamma subunit)
- CLIP1 (CAP-Gly domain containing linker protein 1)
- COPS2 (COP9 signalosome subunit 2)
- COQ8A (coenzyme Q8A)
- CRELD2 (CRELD disulfide isomerase 2)
- CRIM1 (cysteine rich transmembrane BMP regulator 1)
- DAPK1 (death associated protein kinase 1)
- DCAF6 (DDB1 and CUL4 associated factor 6)
- DDX31 (DEAD-box helicase 31)
- DLGAP4 (DLG associated protein 4)
- DSTNP2 (DSTN pseudogene 2)
- DTNA (dystrobrevin alpha)
- DTX2 (deltex E3 ubiquitin ligase 2)
- DUSP22 (dual specificity phosphatase 22)
- EPRS1 (glutamyl-prolyl-tRNA synthetase 1)
- ETV2 (ETS variant transcription factor 2)
- EXD3 (exonuclease 3'-5' domain containing 3)
- FBXO11 (F-box protein 11)
- FDFT1 (farnesyl-diphosphate farnesyltransferase 1)
- FERMT2 (FERM domain containing kindlin 2)
- FZD4 (frizzled class receptor 4)
- GATA1 (GATA binding protein 1)
- GBE1 (1,4-alpha-glucan branching enzyme 1)
- GNAI2 (G protein subunit alpha i2)
- GNB1L (G protein subunit beta 1 like)
- GOLGA1 (golgin A1)
- H2BC8 (H2B clustered histone 8)
- H3C3 (H3 clustered histone 3)
- HERC5 (HECT and RLD domain containing E3 ubiquitin protein ligase 5)
- HUS1 (HUS1 checkpoint clamp component)
- IDUA (alpha-L-iduronidase)
- IPPK (inositol-pentakisphosphate 2-kinase)
- IRS4 (insulin receptor substrate 4)
- ITGB2 (integrin subunit beta 2)
- ITGBL1 (integrin subunit beta like 1)
- ITPR1 (inositol 1,4,5-trisphosphate receptor type 1)
- KLHL27 (kelch like family member 27)
- LBP (lipopolysaccharide binding protein)
- MAPRE3 (microtubule associated protein RP/EB family member 3)
- MARS1 (methionyl-tRNA synthetase 1)
- MGRN1 (mahogunin ring finger 1)
- MISP (mitotic spindle positioning)
- MLEC (malectin)
- MPC2 (mitochondrial pyruvate carrier 2)
- NR0B2 (nuclear receptor subfamily 0 group B member 2)
- NRIP3 (nuclear receptor interacting protein 3)
- NRTN (neurturin)
- PLCE1 (phospholipase C epsilon 1)
- PROM1 (prominin 1)
- PROS1 (protein S)
- RABEPK (Rab9 effector protein with kelch motifs)
- RAC2 (Rac family small GTPase 2)
- RELB (RELB proto-oncogene, NF-kB subunit)
- RPAIN (RPA interacting protein)
- SASH3 (SAM and SH3 domain containing 3)
- SMC1A (structural maintenance of chromosomes 1A)
- SNU13 (small nuclear ribonucleoprotein 13)
- TBC1D1 (TBC1 domain family member 1)
- TCP11L1 (t-complex 11 like 1)
- TCTA (T cell leukemia translocation altered)
- TNFRSF11B (TNF receptor superfamily member 11b)
- TRAPPC3 (trafficking protein particle complex subunit 3)
- VIPAS39 (VPS33B interacting protein, apical-basolateral polarity regulator, spe-39 homolog)
- ZNF75D (zinc finger protein 75D)
- ZNF783 (zinc finger protein 783)
- ZNF79 (zinc finger protein 79)
- ZNHIT2 (zinc finger HIT-type containing 2)
- ZNHIT3 (zinc finger HIT-type containing 3)
- ZNHIT6 (zinc finger HIT-type containing 6)
- ZWILCH (zwilch kinetochore protein)
- ZWINT (ZW10 interacting kinetochore protein)

Down-regulated or lower (132):
FAM215A, ASB1, ATP5MJ, CD47, TFDP1, AHCYL2, ZC2HC1C, ADAM3A, ZZZ3, NPC1, DEPDC5, RRP8, ELF5, DTNB, ITGB5, ADH5, FKBP15, DBN1, ZNHIT1, ZNF839, EGFR, ALAD, CHD9, CLCN7, ACOT13,
AURKA, GFI1B, ASPH, FGFR2, ZNF93, NGRN, ARL1, ANKRD36BP2, ZZEF1, PSME2, CR2, CCND3, ZNF821, GPX7, PRKACA, RPN1, EED, CCNF, NOTCH1, GMIP, H2AC8, AQP9, GGTLC2, AHNAK, CYP2C9,
CDK2, AMH, ASF1A, ANKLE2, ACTB, GRID2, BATF, DAXX, ANKHD1, STK25, ARSL, AP1M2, CNIH1, GABPB1, FRAT2, ESR1, PKLR, ZNRF4, DOK4, NTRK2, HROB, POLR1HASP, CD86, GNB3, ASB4,
ADAM5, DNAJC9, ALOX12, CACNA1I, MTNAP1, BMP1, FKBP4, LAGE3, CRABP1, CHI3L1, CACYBP, ADAMTS7, GNPDA1, PCMT1, ZP2, CLSTN1, OXCT1, CPNE1, GK, CDH18, ANXA3, PTPRC, STAT5B, USP7, TIMM17B,
SMC4, CNOT4, EXOSC5, ALOX15B, GNAS, NENF, H2BC5, ARIH2, ZNF84, NAXD, ANXA5, ARHGAP28, ETS2, SMAD3, ATP6V1A, ESRRA, HFE, TENT5A, IFNA2, EXOC6B, FERMT2, FXYD3, ALOX12B, GUCY1A2, CA12,
SNCA, DEGS1, GPR25, CDKL5, ZRSR2, DPP4, MYL9
